LJP006 HS578T 3H-PD-0325901-0.37
Homo sapiens, Enrichr library LINCS L1000 Chem Pert

Set type: genes differentially expressed after treatment with a drug or compound
Resource: https://clue.io/

Up-regulated or higher (39):
- ID2 (inhibitor of DNA binding 2)
- APOD (apolipoprotein D)
- PEG10 (paternally expressed 10)
- TFRC (transferrin receptor)
- FABP5 (fatty acid binding protein 5)
- CD53 (CD53 molecule)
- RAD51C (RAD51 paralog C)
- DDIT4 (DNA damage inducible transcript 4)
- ALDH1A2 (aldehyde dehydrogenase 1 family member A2)
- FBLN1 (fibulin 1)
- CPM (carboxypeptidase M)
- TAPBP (TAP binding protein)
- ALOX5AP (arachidonate 5-lipoxygenase activating protein)
- GREB1 (growth regulating estrogen receptor binding 1)
- MGP (matrix Gla protein)
- ORM1 (orosomucoid 1)
- NEFH (neurofilament heavy chain)
- ITGB2 (integrin subunit beta 2)
- PCDH9 (protocadherin 9)
- PAPSS2 (3'-phosphoadenosine 5'-phosphosulfate synthase 2)
- AKR1C2 (aldo-keto reductase family 1 member C2)
- NID2 (nidogen 2)
- CYP4B1 (cytochrome P450 family 4 subfamily B member 1)
- BPHL (biphenyl hydrolase like)
- GRWD1 (glutamate rich WD repeat containing 1)
- SRGN (serglycin)
- AKR1C1 (aldo-keto reductase family 1 member C1)
- RELB (RELB proto-oncogene, NF-kB subunit)
- SPP1 (secreted phosphoprotein 1)
- MMP12 (matrix metallopeptidase 12)
- IGKV4-1 (immunoglobulin kappa variable 4-1)
- S100A9 (S100 calcium binding protein A9)
- RDX (radixin)
- PRDX2 (peroxiredoxin 2)
- HCAR3 (hydroxycarboxylic acid receptor 3)
- PLAC8 (placenta associated 8)
- CXCR4 (C-X-C motif chemokine receptor 4)
- PPOX (protoporphyrinogen oxidase)
- XIST (X inactive specific transcript)

Down-regulated or lower (43):
- VNN1 (vanin 1)
- EGR3 (early growth response 3)
- CCL2 (C-C motif chemokine ligand 2)
- JUN (Jun proto-oncogene, AP-1 transcription factor subunit)
- MYC (MYC proto-oncogene, bHLH transcription factor)
- ENC1 (ectodermal-neural cortex 1)
- PRKACB (protein kinase cAMP-activated catalytic subunit beta)
- KDM5D (lysine demethylase 5D)
- KLHL9 (kelch like family member 9)
- HMGA2 (high mobility group AT-hook 2)
- COL5A2 (collagen type V alpha 2 chain)
- DUSP2 (dual specificity phosphatase 2)
- PHLDA1 (pleckstrin homology like domain family A member 1)
- AKAP12 (A-kinase anchoring protein 12)
- ST6GALNAC2 (ST6 N-acetylgalactosaminide alpha-2,6-sialyltransferase 2)
- EZR (ezrin)
- NRGN (neurogranin)
- ADAMTS1 (ADAM metallopeptidase with thrombospondin type 1 motif 1)
- DKK1 (dickkopf Wnt signaling pathway inhibitor 1)
- MAP7 (microtubule associated protein 7)
- PHLDA2 (pleckstrin homology like domain family A member 2)
- STX1A (syntaxin 1A)
- TLR4 (toll like receptor 4)
- MEF2C (myocyte enhancer factor 2C)
- EIF1AY (eukaryotic translation initiation factor 1A Y-linked)
- GPX1 (glutathione peroxidase 1)
- NKX3-1 (NK3 homeobox 1)
- EPHA2 (EPH receptor A2)
- SOX9 (SRY-box transcription factor 9)
- DUSP6 (dual specificity phosphatase 6)
- TNNT1 (troponin T1, slow skeletal type)
- SLC4A4 (solute carrier family 4 member 4)
- FBXO21 (F-box protein 21)
- CCND1 (cyclin D1)
- FOSL1 (FOS like 1, AP-1 transcription factor subunit)
- TIMP3 (TIMP metallopeptidase inhibitor 3)
- NPTX2 (neuronal pentraxin 2)
- PLAT (plasminogen activator, tissue type)
- F2RL1 (F2R like trypsin receptor 1)
- IGF2BP3 (insulin like growth factor 2 mRNA binding protein 3)
- NAV3 (neuron navigator 3)
- RFC2 (replication factor C subunit 2)
- DDX3Y (DEAD-box helicase 3 Y-linked)
